Organism: Homo sapiens
Source: Enrichr library LINCS L1000 Chem Pert Consensus Sigs
Set type: genes differentially expressed after treatment with a drug or compound
Resource: https://maayanlab.cloud/sigcom-lincs/#/Download

Up-regulated or higher (245):
PTGER3, ITGAE, MEF2A, PUF60, IL7R, MEIS2, DLGAP4, CREB1, LGALS3BP, KLF9, CXCL9, ENPP2, CRYBG1, ASPH, CCN3, MGAM, TSEN2, SLC7A7, MAOA, GGH, PDP1, HSPG2, BAD, LTF, RHOBTB3,
CXCL11, G0S2, HLA-DQA1, MYH9, F13A1, DLD, TCEA1, IGFBP6, LDHB, SLC26A3, BSG, HOXB7, PCDH9, PLXNB2, NCAM1, LOXL1, FAM13A, NDN, NUSAP1, CCR7, EPS8L2, BMP4, ERAP2, SC5D, CLEC7A,
STK39, FHOD3, GPX3, AURKB, RAD23B, TGFBR2, PPFIBP2, RIPK4, SLC3A2, FZD5, SFRP1, MRPL13, CASD1, PER3, PLEKHA5, GRB14, KLHL21, ZFP36L1, NMU, HACD2, CTNNAL1, PDGFC, ASNS, MGAT4B, TRIM44,
KRT18, CTSZ, ZBTB16, LONP1, GNAS, BST2, IL18, PHACTR2, CST3, MFGE8, CDC42BPB, SH3TC1, PLIN1, EPHX1, AKR1B10, PNPLA2, P3H2, CA2, CBS, TTC3, FST, RAB2A, GTPBP8, AUTS2, PMM1,
ALDH3A2, TGFB1, NDRG1, CBX6, THAP11, HDDC2, FAM168B, DSE, CENPB, DENND1B, TM7SF2, TXNDC9, UBL3, ITGA6, MICALL1, IARS2, FZD6, PSMD10, CYBB, CKB, PRKAR2B, HDHD3, COL18A1, BMP2, JAG1,
ALDOA, ACTN4, RIC8A, TNIK, NR2F6, EPB41L4B, IL13RA2, LMO3, ZBED5, NAV2, BTK, RCOR3, UGDH, ABCC3, MET, LAMB3, CNPY3, IFRD2, L1CAM, GAPDH, TNS3, LGALS2, CXCL10, RANBP1, PITX1,
DLC1, HES1, ZZZ3, TADA3, CAMK2N1, ID3, FGL2, LCP1, IMPA2, MPRIP, GPC1, LY96, PLXNA2, TAF15, HAS2, COL4A5, ALDH2, KRT8, HOXB5, PLOD2, KRAS, NBPF10, ECHS1, FADS3, FLNB,
ADH5, FLRT3, SPINT2, PDLIM7, APBB2, PER1, PFN2, HSD3B2, ID1, MAP3K5, NRP1, SLIT2, OGFRL1, CDC25B, CTSB, FABP1, LOX, COL2A1, SIRT3, S100A10, ANGPT1, CREBL2, TLE4, IGSF3, PIK3R1,
SPOCK1, CAPG, GBP1, CHAC1, FLNA, ODC1, ECE1, RAB25, CD151, COMMD8, AGL, POLR2L, HRAS, CD40, AIM2, LIMA1, PLEC, PFKL, MRPS35, DNM2, TNIP1, PLPP3, DSP, EXT1, COBLL1,
GNG11, SRC, AKAP11, PRR15L, ZBTB18, CKAP2, SLC3A1, CPB1, PKM, NOTCH1, RBP4, LGALS4, PTX3, SRPX, CLEC4A, DEK, EFNB2, S100A2, FABP7, DCT

Down-regulated or lower (246):
TEX10, ACLY, TSPAN3, MT2A, PDLIM3, PTDSS1, ST3GAL6, FMOD, SLC35F2, ZBED2, RAMP1, ITM2C, ARF6, LMCD1, RBPJ, CD300A, TESC, ESR1, MT1HL1, RET, PGF, CRABP1, MT1X, ITPRID2, CCR2,
SERPINA5, WT1, TSC22D2, MMP19, GMPR, PRKCQ, CXCL1, GPX1, S100A8, ROBO1, MLF1, CAST, MT1E, CAPN2, CXADR, CLIC5, PCNA, HILPDA, FGF13, NDUFAF3, BAZ1A, ELANE, MX1, FRMD4B, KLHDC10,
ENPEP, GABPB1, LYPD1, KRT23, NME5, RGCC, CLDN10, CASP10, DUSP6, PCM1, TCIM, BEX3, ISG20, CES1, CRIP1, CARHSP1, COL5A2, HBB, GLA, ASXL2, CYBA, KLK8, MAMLD1, FABP5, CFI,
CFB, RAI2, FXYD3, MT1G, STK10, SDS, PTPRN2, SOX17, ADGRG2, TNNT1, COBL, E2F2, HYAL1, CDH11, CHMP2A, OLFM1, PDE4B, F2RL1, MUC5B, MAB21L2, GAL, GRB7, MPPED2, SLC5A6, DIPK1A,
LMO2, TPPP3, CYP1A1, ASRGL1, ASS1, PCOLCE, DIO1, RTN2, ARPC2, PCDH17, UCP2, ATG3, CP, CCNF, ZDHHC11, IFI27, CRABP2, SERPINF1, NSF, TSPAN7, ACTA2, SLC34A2, SCGB2A2, C4BPA, SCGB2A1,
TNFAIP6, TNFAIP2, SSPN, EPCAM, EFHD1, TMEM176B, RNASE1, LDOC1, EMP2, CTSK, CLDND1, ZFC3H1, CALHM2, CHST15, CYP4B1, TRIM29, PLIN2, RNASET2, MT1M, PRTN3, CHI3L1, VPS13A, CXCL12, TFPI, SDF2L1,
P4HTM, PALMD, AQP1, PDPN, MSX1, ALDH1A2, MMP11, KIAA0040, FKBP1B, DAXX, CYFIP2, ZNF83, SPON2, KLK7, ARC, AGTR1, CLEC11A, TPBG, EMX2, ADIRF, HOPX, TENT5C, HBD, KLK6, ANXA1,
ACAT2, SYT1, PTPRD, S100A9, CUTA, UROD, TMPRSS3, PDGFA, MID1, R3HDM2, DNAJC12, PDLIM5, NPTX2, SLC38A1, RAPGEF5, OXA1L, BASP1, MUC16, FAM169A, PREB, PIGF, MYRF, FKBP11, HSD17B6, FCGR3B,
FAP, MYLIP, CEACAM6, AQP9, NTS, NSG1, PELI1, MSLN, GSTK1, SLPI, TAC1, EGFL6, MT1H, DOK5, SPR, MT1F, HOMER1, USP7, SEZ6L2, SPON1, GPX7, CHST12, NMRK1, IL17RB, AKAP12,
CLU, SCGB1D2, ST6GALNAC2, SLC39A8, UPK1B, COLEC12, FZD10, GNPTAB, HSPA2, WNT2, CXCL8, ADCY9, NPAS2, PLSCR4, PHLDA1, FRZB, CYP1B1, RBP1, SAT1, BAMBI, GOLGA8H

Gene set: Bevirimat-Dimeglumine
